Gene set: GSE200352_11_v_8_pparg_mouse
Species: Mus musculus (genes given as human orthologs)
Database: Harmonizome dataset RummaGEO Gene Perturbation Signatures
Description: n c liver gender male control mouse diet high fat (18 weeks) followed 16 weeks cholestrol fructose disease state non alcoholic steatohepatitis vs n ko liver gender male hepatocyte specfic ppargamma 16 weeks high fat diet (18 weeks) followed cholestrol fructose disease state non alcoholic steatohepatitis (RummaGEO, )
Study: GSE200352
Link: https://rummageo.com/term-search?q=GSE200352
Set type: gene perturbation
Association: gene-gene perturbation associations by differential expression of genes across RNA-seq samples from NCBI GEO
Measurement: gene expression by RNA-seq

Increased expression (12):
ADNP, ANK2, ANTXR2, DOCK7, ELF1, EP300, GREB1, RFX5, ROCK1, TUT7, ZC3H4, ZFHX4

Decreased expression (46):
GDE1, TSPO, MICOS10, TLR5, TDRP, ACSM3, PLIN4, ADGRG2, ABCC3, ADCY6, RUFY4, CIDEC, HMGCL, MAP1LC3A, R3HDM4, FITM2, STX2, PEX11A, CFAP221, FCGRT, PLA2G6, ALG1, CHPT1, RTF2, VNN1,
NLRP12, DIO1, CFD, CISD3, ARL4A, OLIG1, GAL3ST1, TEN1, UNC119, CCDC85B, PC, SLC39A5, HSPB1, HMGCS2, GALK1, SH3BGRL2, PNPLA2, CHKB, ERMP1, CIDEA, LIMS2
